CRCGN016_MCF10A.WT.HP_24H:J19
Homo sapiens, Harmonizome dataset Carcinogenome Chemical Perturbation Carcinogenicity Signatures

nitrobenzene 102.79 um perturbation at 24 h in MCF10A.WT.HP (Carcinogenome)

Set type: small molecule perturbation
Association: gene-small molecule perturbation associations by differential expression of gene following small molecule perturbation
Measurement: gene expression by L1000 assay

Increased expression (8):
AMDHD2, ST3GAL5, UBQLN2, ACLY, BAMBI, MAMLD1, DENND2D, ZBTB35

Decreased expression (13):
- TIMP1 (TIMP metallopeptidase inhibitor 1)
- GDF15 (growth differentiation factor 15)
- KRT14 (keratin 14)
- DHRS7 (dehydrogenase/reductase 7)
- EXOSC4 (exosome component 4)
- TEX10 (testis expressed 10)
- BAG3 (BAG cochaperone 3)
- HMG20B (high mobility group 20B)
- ARID4B (AT-rich interaction domain 4B)
- MT1X (metallothionein 1X)
- KIF14 (kinesin family member 14)
- TIMM17B (translocase of inner mitochondrial membrane 17B)
- ANKRD10 (ankyrin repeat domain 10)
